BRD-K73463737
Homo sapiens, Harmonizome dataset LINCS L1000 CMAP Chemical Perturbation Consensus Signatures

Set type: small molecule perturbation
Association: gene-small molecule associations by differential expression of gene following small molecule perturbation
Measurement: gene expression by L1000 assay

Increased expression (244):
POLR2C, GNA11, NMBR, ZKSCAN8, UTP25, FAM204A, PPP4R2, FOXF1, RFC4, ZNF695, FYB1, MANEA, CYP7A1, ECI1, GSTK1, TBC1D19, ZNF154, HGF, DNAJC9, ITGA8, KRTAP4-7, OARD1, IQCH, MED17, ISL1,
GOLGA6A, TAS2R14, SOX30, FZD10, FAM114A1, CKS1B, HRH4, TAS2R8, ING4, BBS9, NDUFS4, ICE2, EPPIN, NSUN7, SSX1, ZBTB6, PIBF1, RPAP3, HTR2C, ABI3BP, CCDC82, APOBEC3B, KCNJ12, JCHAIN, METRN,
APTX, NECAP2, HFE, NEU3, ARHGAP25, KRT34, GS1-600G8.3, PIK3C2G, LZTFL1, SLC20A2, SSX2IP, PPWD1, COX7C, FGA, IFNA4, EIF2B1, ZMYM4, RIC3, VPS50, PLPP3, NDUFB2, HNRNPA3P1, CCDC15, DPM3, SLCO1B1,
KRT31, IFNA16, GSTCD, MTMR8, NECAP1, ZNF10, FGF14, CYTL1, MED21, ATP8B4, HTN1, GNAT3, GSAP, BTG4, RASIP1, TRAT1, GZMA, HHEX, MRPL48, GZMK, FAM149B1, ANAPC13, PTTG3P, CXCL13, RBM48,
ABCD2, BIRC2, DLG1, GRIK1, DSP, ADD3, DNAJC7, DERL2, PARK7, PTPRC, HLA-DRB6, MINPP1, PDE6B, COX17, SCN11A, SF3A3, GPN1, MTO1, KCNH2, DEPDC1, H2AZ1, PGGT1B, PIGK, TSC22D1, RYR3,
POLR1HASP, KRT38, TAF13, CDC27, IFNA6, MAGIX, CAPN6, DIAPH3, H3-4, NDRG2, VCPIP1, BRS3, IFNA5, ZBED8, TRMT61B, NEK1, TLL1, ACTR6, SPARCL1, TMEM186, NEK2, CXCL9, CD63, CYLC1, NOL10,
TRPA1, MRPS22, SLC2A2, CALCA, NDN, PGAP3, RET, ZMYM1, MS4A2, SENP7, ZNF140, TGFBR1, VEGFC, NGDN, TUSC3, CENPC, ARSB, WSCD2, PTPN22, FZD7, IL11, MAGEC3, ERLIN1, TBX3, TAS2R16,
NFS1, OPA1, TTI2, PKN2, NRIP3, STX8, ARHGAP22, GABRA6, TRPC5, NEB, KANSL2, FGL2, ATP1B4, CERT1, DIO1, TRAPPC3, ATRAID, OR2B2, USH2A, F2RL3, RNF125, G6PC2, DERA, FBXL4, MMP20,
ADAMTS6, KERA, ZSCAN32, MOCOS, NR1H3, TMT1A, NPVF, HBZ, GTF2H5, FSTL4, SEC22A, CPS1, FADD, IL11RA, TLR6, NMT1, NAA11, DUS4L, TRIP4, ACSM3, ASB9, HS3ST3B1, BRD2, ELF2, OTC,
EYA1, TFEC, DYNC1LI2, C9orf78, ZNF571, KCNJ2, CRBN, XPNPEP3, CSN3, PIK3C3, CHRNA1, ZCCHC8, HMGB2, ADH6, NMRK1, CXCL11, PPP1R11, CD69, GLCE

Decreased expression (305):
ENTPD6, GSTM2, PYGB, MYBL2, GSTM1, LZTS3, GPC1, BICRA, ZNF337, CSK, TOP6BL, SPTBN2, DBNDD1, PLPPR2, SLC35C1, LILRB3, TRIP10, SMG5, DNM1, KMT2B, SBF1, GIPC1, VAPB, RECQL5, GFUS,
CSNK2A1, EBI3, ATP13A2, ALS2CL, FURIN, HKDC1, CEBPA, TGM5, CIC, SCRIB, ZC3H3, NF2, NOP56, DAPK1, LOXL1, BLMH, ZNF629, PELP1, NOS1AP, LRP3, PPP6R1, ITSN1, GRINA, CARM1, ITPK1,
DZANK1, PLK3, IRF4, DDRGK1, PMEPA1, DTX2, SLC1A5, CTSD, KIF1C, ZBTB7B, TGM1, SCN3B, CYP46A1, PPM1G, RNF31, MAN2B1, PAFAH1B3, GIT1, BATF3, AHCY, RASSF7, MISP, TYK2, CACNB3, SH3GL1,
LSR, RUFY2, SAP30L-AS1, PLXNB1, KIF21B, COX5A, GRIK5, SLC7A1, WDR62, FSTL3, MYBPC3, GLI1, CD70, TYRO3, CCL1, SH3BP2, PIN1P1, THEMIS2, INF2, SNED1, SMG7, HR, CLIC3, EFNA3, CEP170B,
FUT6, PER1, LILRB1, B3GNT4, FUT3, NPR1, BOP1, MAZ, PAK4, MGAT1, KDM5C, SH3GL3, PNPLA6, GYG2, ATP2B2, PYY2, LIMK1, MAP1S, IL22RA1, DHCR24, GPI, MNMIP1, LRFN3, RGS6, AP1G2,
FANCA, FNDC4, B4GAT1, IHH, RIMS3, DGAT1, OPLAH, ABCA4, TRAPPC14, NOP14-AS1, PTPRS, PIM1, WAS, AHNAK2, ARHGAP4, PLAAT3, DENND3, PADI1, CDT1, PLEC, PPP2R1A, ABCG4, NMRK2, RASAL1, PCIF1,
NFKBIB, UNC119, PEAK1, BCL2L1, IMPDH2, MRTFA, ARID3A, DCAF4, SLC67A1, KRI1, SLC19A3, CCL22, EXD3, R3HDM4, NEDD9, LIG1, HDLBP, PML, MAST3, SIN3B, PKN1, TM7SF2, SLURP1, TP53TG5, BIK,
NSMF, SPTAN1, SLC8B1, PCDH1, PWP2, SETD1A, DEAF1, MGAT3, KCNAB2, GDPD3, IRF5, SHC3, PDGFB, PIP4K2B, TLE3, SH3GLB2, PTGES2, SLC37A1, FBRS, MEF2A, AEN, CC2D1A, GLI3, CAPN5, ACOT7,
ADAP1, CDKN1A, NUP188, TTLL3, CPSF1, EVPL, EMX1, TERT, SPATA2L, CACNB1, KCNQ1DN, HIVEP2, TRIM28, RRP1, IQSEC1, IDUA, EPS8L2, COL10A1, CIZ1, POMT2, ALDH7A1, CCT8, CLIP2, DMTN, KLHL25,
SGPL1, ABHD4, RFX2, PHKG2, SYNPO, PSMF1, P2RX2, ITGB4, JPT1, PABPC3, OSGIN1, TNK2, CDK5R1, CAMK2A, SPSB1, GPR143, BRPF1, RNPEPL1, FMNL1, SCAMP2, IQCE, CLN3, SPPL2B, AGPAT3, PRMT2IP,
DNM2, TMPRSS2, EPN1, MMP24, GTF2F1, RAB11FIP3, RHOG, DTX4, EVL, TNIP1, KDELR1, ATG9A, SIPA1L3, AEBP1, MARK4, SNAPC2, SCMH1, FOXO1, PPP1R13L, PHLDB1, SLC38A12, GAA, MKI67, AATF, ARMC6,
TBC1D10B, DKKL1, VPS13D, ASF1B, TUBG1, NPDC1, SBNO2, SPON1, ITPKC, GNAI2, NRDC, LRRC8E, TRPM4, SULT2B1, TUBB3, CYTH2, PEX2, CELSR2, NR6A1, HDHD3, SCARB1, ZNF358, SPAG1, VRTN, RAB17,
DHX34, ACVR2A, TBC1D16, SUPT6H, PIEZO1
